# BDP1

Organism: Homo sapiens
Source: Harmonizome dataset CM4AI KOLF21J CRISPRi Gene Perturbation Atlas
Set type: gene perturbation
Association: gene-gene perturbation associations by differential expression of gene A following perturbation of gene B
Measurement: gene expression by RNA-seq

B double prime 1, subunit of RNA polymerase III transcription initiation factor IIIB. The product of this gene is a subunit of the TFIIIB transcription initiation complex, which recruits RNA polymerase III to target promoters in order to initiate transcription. The encoded protein localizes to concentrated aggregates in the nucleus, and is required for transcription from all three types of polymerase III promoters. It is phosphorylated by casein kinase II during mitosis, resulting in its release from chromatin and suppression of polymerase III transcription. [provided by RefSeq, Jul 2008] (NCBI Entrez Gene Database, 55814)

Increased expression (32):
- TMPRSS15 (transmembrane serine protease 15)
- ZNF417 (zinc finger protein 417)
- RCBTB1 (RCC1 and BTB domain containing protein 1)
- DDX41 (DEAD-box helicase 41)
- LYPD6B (LY6/PLAUR domain containing 6B)
- ZNF749 (zinc finger protein 749)
- MYBL1 (MYB proto-oncogene like 1)
- FEZ1 (fasciculation and elongation protein zeta 1)
- TMEM38B (transmembrane protein 38B)
- POLD1 (DNA polymerase delta 1, catalytic subunit)
- CDC42BPG (CDC42 binding protein kinase gamma)
- TEX261 (testis expressed 261)
- MIGA2 (mitoguardin 2)
- EEF1AKMT4 (EEF1A lysine methyltransferase 4)
- PIERCE2 (piercer of microtubule wall 2)
- EEFSEC (eukaryotic elongation factor, selenocysteine-tRNA specific)
- SMIM10L2B (small integral membrane protein 10 like 2B)
- NFKBIZ (NFKB inhibitor zeta)
- GPKOW (G-patch domain and KOW motifs)
- LRRC47 (leucine rich repeat containing 47)
- MPV17 (mitochondrial inner membrane protein MPV17)
- ZC3H3 (zinc finger CCCH-type containing 3)
- PIK3R1 (phosphoinositide-3-kinase regulatory subunit 1)
- COQ3 (coenzyme Q3, methyltransferase)
- ZBTB38 (zinc finger and BTB domain containing 38)
- NISCH (nischarin)
- GUCY2C (guanylate cyclase 2C)
- DNAI4 (dynein axonemal intermediate chain 4)
- GDI1 (GDP dissociation inhibitor 1)
- UVSSA (UV stimulated scaffold protein A)
- GAL (galanin and GMAP prepropeptide)
- RGS9 (regulator of G protein signaling 9)

Decreased expression (46):
PAGR1, CIAO2B, MCRIP2, WDR83OS, UXS1, THUMPD2, ZNF101, CDC40, ZNF43, NPRL3, ANKS6, RAB5IF, MRPL54, SEC23A, RCOR3, PPP2R5C, PRR12, HDHD5, KAT7, NBEAL1, KANSL3, EMB, RNASEH2B, TRAPPC5, WBP4,
ANKRD6, AP3M2, MT2A, PSMD5, LAGE3, DNAJC21, GAB1, ANXA4, UBXN1, HPS1, LIMK2, SECISBP2, PHF6, TUT4, RPS8, ELP1, RABGGTB, UIMC1, SYF2, VARS1, NOB1
